# CPC012 MCF7 6H-trichostatin a-10.0

Organism: Homo sapiens
Source: Enrichr library LINCS L1000 Chem Pert
Set type: genes differentially expressed after treatment with a drug or compound
Resource: https://clue.io/

Up-regulated or higher (87):
ACADL, ACO2, ADCK2, AP2B1, ARHGAP28, ASIP, ASPH, AURKA, BAX, BEST2, C10orf95, C1QA, C6orf120, CA12, CCDC144A, CCKBR, CCL19, CCNA1, CCNA2, CD3E, CD8B, CDKN2A, CEP68, CHN1, CLU,
COL18A1, COL1A1, COPS7B, CPNE6, CRISP1, CYP2A6, CYP2E1, DAPK1, DBH, DDR1, DDX52, DHRS12, DICER1, DLGAP1, DMTN, DNAH3, DR1, DST, DUSP1, EN2, ENSA, GADD45A, GHR, GNAI3, GOLGA1,
GRK6, GZMK, HSPH1, IGFBP1, ITGB3, LIMCH1, MCOLN1, MIA2, NAXD, NEU2, NFIB, NPM1, NR2F6, NRG1, NRXN2, PAGR1, PLPBP, PLS1, POU3F2, PPIG, PPP4C, PPP6R1, PRKCQ, PTK2B, PTPRC,
RAB3GAP2, RASA1, RIPOR1, SPIDR, ST3GAL6, TAF7L, TCP11L1, TEDC2, WWC2, YBX1, ZNF862, ZXDB

Down-regulated or lower (77):
AASDHPPT, ACTR2, ADD3, AGK, ALDOC, ARHGAP25, ARHGAP32, ARID4B, ASF1A, ASGR1, ASPN, ATG9A, B3GALT1, B3GNT1, BECN1, CADM4, CASP1, CASP3, CCDC25, CCHCR1, CD3G, CD4, CEP76, CISD1, CMKLR1,
CREB3L1, CREBBP, CROCC, CSPG5, CYP2A7P1, DAXX, DBP, DMAC2L, DNAI2, DNAJC4, DNM2, DOCK6, EHD2, EPHA3, ERAP1, EVX1, FGFR2, FN1, GNPAT, GPR161, HINT1, HLA-DMA, HNRNPDL, HRH3, JMJD6,
KBTBD2, KCND3, LINC01565, LOC100170939, METRN, METTL4, MNAT1, MOG, NALF2, NOC2L, NUP214, NUSAP1, OXA1L, PCM1, PKLR, POLD4, PRDX6, RFX5, RPAP1, SMNDC1, TCERG1, TMCO1, TMEM63A, TRAPPC6A, TSPAN3,
TUBB6, USP14
